Organism: Homo sapiens
Source: Enrichr library LINCS L1000 Chem Pert
Set type: genes differentially expressed after treatment with a drug or compound
Resource: https://clue.io/

Up-regulated or higher (106):
- ABR (ABR activator of RhoGEF and GTPase)
- ACAA2 (acetyl-CoA acyltransferase 2)
- ACSF2 (acyl-CoA synthetase family member 2)
- ADAM28 (ADAM metallopeptidase domain 28)
- ADH5 (alcohol dehydrogenase 5 (class III), chi polypeptide)
- ADRA2A (adrenoceptor alpha 2A)
- ADRA2B (adrenoceptor alpha 2B)
- AKIRIN2-AS1
- AKR1A1 (aldo-keto reductase family 1 member A1)
- ANKRD34C (ankyrin repeat domain 34C)
- AP1S1 (adaptor related protein complex 1 subunit sigma 1)
- AP1S2 (adaptor related protein complex 1 subunit sigma 2)
- ARHGAP28 (Rho GTPase activating protein 28)
- ARID5B (AT-rich interaction domain 5B)
- ATP2B1 (ATPase plasma membrane Ca2+ transporting 1)
- ATP6V0A1 (ATPase H+ transporting V0 subunit a1)
- B9D2 (B9 domain containing 2)
- BATF (basic leucine zipper ATF-like transcription factor)
- BCKDK (branched chain keto acid dehydrogenase kinase)
- BCL10 (BCL10 immune signaling adaptor)
- CA12 (carbonic anhydrase 12)
- CADM4 (cell adhesion molecule 4)
- CALHM2 (calcium homeostasis modulator family member 2)
- CAPN10 (calpain 10)
- CAPRIN1 (cell cycle associated protein 1)
- CAST (calpastatin)
- CCDC6 (coiled-coil domain containing 6)
- CCKAR (cholecystokinin A receptor)
- CCND2 (cyclin D2)
- CDC14A (cell division cycle 14A)
- CDC20 (cell division cycle 20)
- CDH3 (cadherin 3)
- CEP72 (centrosomal protein 72)
- CHRDL1 (chordin like 1)
- CHRNG (cholinergic receptor nicotinic gamma subunit)
- CLPX (caseinolytic mitochondrial matrix peptidase chaperone subunit X)
- COIL (coilin)
- CPA2 (carboxypeptidase A2)
- CYBB (cytochrome b-245 beta chain)
- DCAF11 (DDB1 and CUL4 associated factor 11)
- DDX27 (DEAD-box helicase 27)
- DKFZP434A062 (uncharacterized LOC26102)
- DLEC1 (DLEC1 cilia and flagella associated protein)
- DRD2 (dopamine receptor D2)
- DSG2 (desmoglein 2)
- DTNA (dystrobrevin alpha)
- DUSP22 (dual specificity phosphatase 22)
- DUT (deoxyuridine triphosphatase)
- EGFR (epidermal growth factor receptor)
- EI24 (EI24 autophagy associated transmembrane protein)
- EP400 (E1A binding protein p400)
- EPHX2 (epoxide hydrolase 2)
- EPS8L1 (EPS8 signaling adaptor L1)
- ETV2 (ETS variant transcription factor 2)
- FOSL2 (FOS like 2, AP-1 transcription factor subunit)
- GCLC (glutamate-cysteine ligase catalytic subunit)
- HACL2 (2-hydroxyacyl-CoA lyase 2)
- HAVCR1 (hepatitis A virus cellular receptor 1)
- HMGA2 (high mobility group AT-hook 2)
- HNF4G (hepatocyte nuclear factor 4 gamma)
- HNRNPA3 (heterogeneous nuclear ribonucleoprotein A3)
- IER3 (immediate early response 3)
- IFNA14 (interferon alpha 14)
- IGFBP1 (insulin like growth factor binding protein 1)
- IGHM (immunoglobulin heavy constant mu)
- IL22RA1 (interleukin 22 receptor subunit alpha 1)
- INHBE (inhibin subunit beta E)
- IRF5 (interferon regulatory factor 5)
- ITPR1 (inositol 1,4,5-trisphosphate receptor type 1)
- KAT6A (lysine acetyltransferase 6A)
- KCNJ5 (potassium inwardly rectifying channel subfamily J member 5)
- KLHL20 (kelch like family member 20)
- MARS1 (methionyl-tRNA synthetase 1)
- MEAK7 (MTOR associated protein MEAK7)
- MKNK1 (MAPK interacting serine/threonine kinase 1)
- MLEC (malectin)
- MPP3 (MAGUK p55 scaffold protein 3)
- NAXD (NAD(P)HX dehydratase)
- NOTCH1 (notch receptor 1)
- NPHS1 (NPHS1 adhesion molecule, nephrin)
- NPHS2 (NPHS2 stomatin family member, podocin)
- NPTN (neuroplastin)
- NR2E3 (nuclear receptor subfamily 2 group E member 3)
- NRXN2 (neurexin 2)
- NSUN6 (NOP2/Sun RNA methyltransferase 6)
- NTRK2 (neurotrophic receptor tyrosine kinase 2)
- ORC1 (origin recognition complex subunit 1)
- P2RY2 (purinergic receptor P2Y2)
- PLCE1 (phospholipase C epsilon 1)
- PPFIBP1 (PPFIB scaffold protein 1)
- PROM1 (prominin 1)
- PRR14 (proline rich 14)
- PTPN21 (protein tyrosine phosphatase non-receptor type 21)
- PVALB (parvalbumin)
- PVR (PVR cell adhesion molecule)
- SNCA (synuclein alpha)
- STUM (stum, mechanosensory transduction mediator homolog)
- TAF4 (TATA-box binding protein associated factor 4)
- TANC2 (tetratricopeptide repeat, ankyrin repeat and coiled-coil containing 2)
- TANK (TRAF family member associated NFKB activator)
- TBC1D1 (TBC1 domain family member 1)
- TM2D3 (TM2 domain containing 3)
- TRIM13 (tripartite motif containing 13)
- WDR26 (WD repeat domain 26)
- XK (X-linked Kx blood group antigen, Kell and VPS13A binding protein)
- YRDC (yrdC N6-threonylcarbamoyltransferase domain containing)

Down-regulated or lower (66):
- CCND3 (cyclin D3)
- DPP6 (dipeptidyl peptidase like 6)
- CDC42 (cell division cycle 42)
- DNAJB4 (DnaJ heat shock protein family (Hsp40) member B4)
- RAI14 (retinoic acid induced 14)
- BCL2 (BCL2 apoptosis regulator)
- QTGAL (queuosine-tRNA galactosyltransferase)
- ZNF91 (zinc finger protein 91)
- ARID4B (AT-rich interaction domain 4B)
- HNRNPH2 (heterogeneous nuclear ribonucleoprotein H2)
- GNRHR (gonadotropin releasing hormone receptor)
- LPGAT1 (lysophosphatidylglycerol acyltransferase 1)
- ZNF862 (zinc finger protein 862)
- HSP90AB1 (heat shock protein 90 alpha family class B member 1)
- C6orf62 (chromosome 6 open reading frame 62)
- TNFRSF4 (TNF receptor superfamily member 4)
- ATP2B2 (ATPase plasma membrane Ca2+ transporting 2)
- GATA3 (GATA binding protein 3)
- ARTN (artemin)
- HS3ST1 (heparan sulfate-glucosamine 3-sulfotransferase 1)
- SESN1 (sestrin 1)
- PGRMC1 (progesterone receptor membrane component 1)
- ASPN (asporin)
- ARNT (aryl hydrocarbon receptor nuclear translocator)
- PLEKHH3 (pleckstrin homology, MyTH4 and FERM domain containing H3)
- CAPRIN2 (caprin family member 2)
- GNL3L (G protein nucleolar 3 like)
- SNTB2 (syntrophin beta 2)
- HDAC6 (histone deacetylase 6)
- ICAM3 (intercellular adhesion molecule 3)
- GTF2E2 (general transcription factor IIE subunit 2)
- DCUN1D4 (defective in cullin neddylation 1 domain containing 4)
- CEP135 (centrosomal protein 135)
- SEC61A2 (SEC61 translocon subunit alpha 2)
- ALX4 (ALX homeobox 4)
- ATXN7L1 (ataxin 7 like 1)
- ARHGAP25 (Rho GTPase activating protein 25)
- HSPH1 (heat shock protein family H (Hsp110) member 1)
- BHMT2 (betaine--homocysteine S-methyltransferase 2)
- ZNF821 (zinc finger protein 821)
- HCG4B (HLA complex group 4B)
- DOHH (deoxyhypusine hydroxylase)
- MELK (maternal embryonic leucine zipper kinase)
- ITSN1 (intersectin 1)
- CALM1 (calmodulin 1)
- ZNF83 (zinc finger protein 83)
- AJAP1 (adherens junctions associated protein 1)
- ABHD5 (abhydrolase domain containing 5, lysophosphatidic acid acyltransferase)
- ADRA1A (adrenoceptor alpha 1A)
- ATXN3L (ataxin 3 like)
- XBP1 (X-box binding protein 1)
- IL16 (interleukin 16)
- BECN1 (beclin 1)
- CASP10 (caspase 10)
- BEX4 (brain expressed X-linked 4)
- FPGT (fucose-1-phosphate guanylyltransferase)
- NRAS (NRAS proto-oncogene, GTPase)
- IFNA2 (interferon alpha 2)
- SLC25A16 (solute carrier family 25 member 16)
- ANXA11 (annexin A11)
- ABHD2 (abhydrolase domain containing 2, acylglycerol lipase)
- GCNT3 (glucosaminyl (N-acetyl) transferase 3, mucin type)
- SMNDC1 (survival motor neuron domain containing 1)
- DRAM1 (DNA damage regulated autophagy modulator 1)
- TLE6 (TLE family member 6, subcortical maternal complex member)
- BAHD1 (bromo adjacent homology domain containing 1)

Set: CPC006 SKM1 6H-imd 0354-10.0
